Organism: Homo sapiens
Source: Enrichr library Sciplex Drug Perturbation Signatures 2025
Set type: genes differentially expressed after treatment with a drug or compound
Resource: https://jaspar.elixir.no/

Up-regulated or higher (500):
ABCC1, ABCC3, ABCC4, ABHD2, ABLIM1, ABTB3, ACTN4, AGPS, AHNAK2, AKAP13, AKR1B1, AKT3, ALCAM, ALDH1A1, ALDH3A1, ALDH3B1, ALPK2, ANKMY1, ANKRD28, ANXA2, ANXA3, ANXA4, ANXA8L1, AP1S3, AP2B1,
APP, AREG, ARHGAP18, ARHGAP26, ARHGAP5, ARHGAP9, ARHGEF12, ARHGEF3, ARL15, ASAP1, ATOSA, ATRX, ATXN10, AUTS2, B4GALT1, BAX, BAZ2B, BBX, BCAP29, BCAS3, BCAT2, BCL2L1, BDKRB2, BDP1, BEND7,
BICC1, BICD1, BMERB1, BMP1, BMPR1B, BMPR2, BRAF, BTBD7, BTRC, C1RL, CA12, CACNB4, CADM1, CAMK1D, CAMSAP2, CAPN2, CAPZB, CASK, CASTOR2, CAVIN1, CBFA2T2, CCNY, CD151, CD2AP, CD38,
CD59, CD81, CDC42BPA, CDC42BPB, CDC42EP3, CDR2, CELSR1, CEMIP2, CEP112, CEP95, CFDP1, CFH, CFLAR, CHD3, CHD9, CHKA, CHST3, CLDN1, CLMN, CLU, CMIP, COL18A1, COL4A3, COP1, CPEB2,
CPEB4, CPLANE1, CPM, CRK, CSNK1G1, CSPP1, CST3, CSTPP1, CTNNA2, CTSD, CTTNBP2NL, CUX1, CXXC5, CYBA, CYFIP2, CYP20A1, CYRIB, DAPK1, DCDC2, DDB2, DDX52, DENND11, DENND1B, DGKH, DHRS7B,
DIP2C, DLG1, DNAAF9, DNAH14, DNM1, DOCK1, DOCK4, DOCK5, DRAM1, DSG2, DST, DSTN, DSTYK, DUSP5, ECE1, EEF1A1, EEF2, EEPD1, EGFR, EGR1, EHD4, EIF4G3, ELMO1, ENAH, EPB41L4A,
EPHB2, EPHX1, ERC2, ERGIC1, ERRFI1, ESYT2, ETF1, ETFA, EXOC5, EXOC6B, FAM120A, FAM168B, FAM222B, FARP2, FAT3, FBXL20, FGD6, FMNL2, FOSB, FOSL2, FPGS, FRMD3, FRMD5, FSTL3, FTO,
FXYD2, FYCO1, G3BP1, GALNT1, GALNT10, GBE1, GCC2, GCNT2, GCNT3, GDF15, GIPC1, GLP2R, GLS2, GPX2, GRIN2B, GRN, GSK3B, GTF2I, HADHA, HAVCR1, HDLBP, HEATR5A, HERC4, HEXIM1, HIF1A,
HIP1, HIPK2, HKDC1, HOOK3, HSD17B14, HSPG2, IER5L, IFFO2, IGF1R, IGF2BP2, IGFBP4, IGFBP7, IL18, IL1R1, IL6ST, INHBB, IRAK2, ITFG1, ITGA3, ITGAV, JAK1, JUND, JUP, KCNK6, KDM5B,
KIF3C, KLF6, KLF7, KLHL5, LAPTM4B, LASP1, LATS2, LDLRAD4, LEPROT, LGALS3BP, LIMS1, LIPH, LITAF, LMCD1, LOC102724023, LRMDA, LRP10, LTBP1, MACF1, MALT1, MAML2, MAP1B, MAP3K14, MAPK14, MARCKS,
MAST4, MATN2, MBNL1, MDM2, MEGF8, MEGF9, MESD, METTL8, MGAT5, MGLL, MGRN1, MIB1, MINDY2, MKLN1, MLXIP, MMD, MMP24, MMP7, MPRIP, MRTFA, MSI2, MTDH, MYADM, MYLK, MYO5A,
MYOF, MYRF, N4BP2L2, NAMPT, NBAS, NBEA, NCEH1, NEBL, NECTIN3, NEDD4, NEDD9, NEK7, NFAT5, NFE2L2, NINL, NIPAL3, NOP53, NR1D2, NR3C1, NR4A1, NRG1, NRP1, NRP2, NT5C2, NTN4,
NUAK1, NUAK2, NUMB, ORAI2, PACS1, PALLD, PAPPA, PARD3B, PARD6B, PARVA, PATJ, PBX1, PCCA, PCDH9, PCDHB16, PCNX2, PCSK5, PDE3A, PDE8B, PDGFD, PDXK, PER2, PERP, PFKFB3, PFKP,
PGM2L1, PGRMC2, PHLDA3, PLCD3, PLOD2, PLPP1, PLS3, PLXNB2, PRICKLE2, PRKAR2A, PRKCE, PRKD3, PRKRIP1, PROCR, PRSS23, PRXL2A, PTBP3, PTGR1, PTK2, PTPN9, PTPRF, PTPRK, PTPRM, RAB11FIP1, RAB6A,
RAI14, RAP1GAP2, RARS2, RASA2, RBM47, RBMS2, RETREG3, REV3L, RIN2, RIOK3, RND3, RNF19A, RNF38, ROCK2, RPL13A, RPL15, RPL6, RPS19, RSF1, RUSC2, S100A4, SAMD4A, SANBR, SARAF, SCAMP2,
SDCCAG8, SEC16A, SERINC3, SERPINE1, SFTPA2, SH3D19, SH3KBP1, SHANK2, SIPA1L3, SLC22A23, SLC35B4, SLC35F5, SLC38A1, SLC7A11, SLC7A5, SLMAP, SMAD2, SMAD3, SMAD6, SMC6, SMG6, SMIM14, SMIM29, SNX6, SOS2,
SOX4, SPATA6L, SPECC1, SPG11, SPPL3, SQSTM1, SRGAP1, SSH1, SSH2, STAT3, STK39, SVIL, SWAP70, SYAP1, SYNE2, SYNJ2, SYNPO, SYT17, SYTL2, TANC2, TAPBP, TAX1BP1, TBCE, TCF25, TCP11L1,
TEAD1, TGFB2, TGFBI, TGFBR2, TIGAR, TIMP2, TIPARP, TLE1, TLE4, TLN1, TM4SF20, TMCC1, TMCO1, TMEM135, TMEM156, TMEM184B, TMEM245, TMOD3, TMPRSS4, TMTC2, TNFAIP8, TNFRSF10B, TNFSF15, TNS3, TPD52L1,
TPM1, TPM3, TPM4, TPT1, TRAM1, TRIM2, TRIM66, TRIO, TSKU, TSPAN14, TSPAN15, TSPAN3, TTC28, TTC3, TUBA1A, TUBB6, TXNRD1, UBAP1, UBAP2L, UBASH3B, UBE2H, UBR4, UBTD2, UNK, UQCRC1,
USP34, VCL, VGLL4, VOPP1, VPS13C, VPS53, VWA8, WDR70, WIPF1, WNT7B, WSB1, WWC1, YIPF4, YWHAG, ZBTB20, ZCCHC10, ZDHHC9, ZFAND3, ZFHX3, ZFP36L1, ZKSCAN1, ZMAT4, ZNF609, ZNRF1, ZSWIM6

Down-regulated or lower (500):
PDIA3, DHX33, STIP1, FADS2, PLCB1, BMP6, KDM2A, YME1L1, KIF14, PKM, LPGAT1, CCDC138, COX8A, ANKRD17, FCGBP, GNS, FANCI, HMGA2, DNM2, NANS, ZMPSTE24, ST6GAL2, RBL1, HNRNPUL1, CEBPZ,
UBE3C, ASPH, ZC3H13, E2F3, PTPN12, RTTN, TGOLN2, HNRNPC, POLA2, CENPK, ENO1, PA2G4, PKN2, DESI2, NPAS2, DIAPH3, ANP32A, TUBA1B, MCPH1, MACROD2, PHGDH, MARK3, RPL39, CSE1L, DIS3L2,
SUPT16H, MAGI2, AHCYL2, CAPNS1, TET3, INO80, XPOT, THRB, ANKRD27, DGKG, HSP90AB1, POLE, GART, RBM5, TPX2, EZH2, CKAP5, ANAPC5, MACROD1, CDC42SE2, GCLC, SF3B2, PTPRJ, EEIG1, KRT18,
PPP2R2A, C5, NOL10, GALNT2, VKORC1L1, SPIRE1, SAE1, TOP2A, SLC23A1, KAT6B, MISP, PIGF, WWTR1, PHIP, METTL16, URI1, PDE4D, CLASP1, DCAF10, RBM14-RBM4, SOS1, EIF5AL1, PLEKHA7, TMEM131, RPL32,
PRKCA, OLA1, NDUFS5, CMSS1, FGG, ABL1, DNMT1, LRBA, RCOR1, EML4, CEACAM6, TBC1D8, HSPD1, ZNF652, ATP2B1, PRRC2C, NOP58, MTUS1, NRDC, KANTR, TNRC18, GPS2, POGZ, PBX3, RBMX,
GPC6, BRIP1, FAM168A, ZNF146, GPRIN3, KMT2C, HSP90AA1, NUSAP1, LCOR, ITGA6, VEZT, SLC25A12, RPTOR, ACACA, KNL1, TPI1, RAD23B, EFNA5, NFIA, MACROH2A1, VMP1, DNA2, CNTNAP3B, SPIDR, STX8,
TRA2A, MAPKAP1, AFG2A, PDZD8, SEPTIN9, GPATCH8, MKI67, COX6B1, ID1, LOC112694756, VPS72, RPL37, HSPA9, GPHN, GNPDA1, LINGO2, CERS6, INTS6, SENP6, SF3B3, POLR1A, CEP128, RBM26, PBRM1, FOXJ3,
KIF18B, P4HB, TNRC6A, DNAJC5, GRAMD1A, NARS2, SEMA4B, HM13, PRPF8, WDR62, ARHGAP42, RAPH1, AIG1, MYO19, RAB10, IGF2BP1, GULP1, PRR11, HSP90B1, NAA25, WTAP, CAPZA2, GPBP1, PUM2, HUWE1,
HECTD1, SLA2, DTL, KIF4A, ATP6V0A1, BLTP3B, TUBB4B, AHCTF1, SRFBP1, CDCA2, TRIM37, FAF2, GSE1, CYB5B, LRP6, THSD4, KANSL1, MELK, CHD1, SCAMP3, ZNF562, MED13L, NOTCH3, AKR1B10, BLM,
UBA2, CGGBP1, HMBOX1, RBM6, KPNB1, CLIP2, ZNF496, CLN6, CACNA2D1, KIF13B, PIK3C2B, LYRM4, PRELID2, LAMC1, SGO2, NRCAM, CENPF, GLYR1, CRIM1, STIL, EGLN1, BRI3BP, PDSS2, BPTF, ARHGAP11B,
FANCD2, PARD3, CELF1, RGS3, PLEKHH2, POLK, PHLPP1, ATM, CWC27, KLHDC10, HERC2, SNRPB, PRKDC, CCT4, TACC2, PLEKHA5, ATP1B1, LGR4, COMMD1, BSG, QSER1, TRIM9, SMYD4, ATG7, GAPDH,
EYA3, OPHN1, TOGARAM1, TAOK1, IGF2BP3, EMP2, NUCKS1, UBE2G1, XPO1, PPCDC, LRP8, KIF11, LATS1, MAP3K20, ZRANB3, IQGAP1, SPAG1, KNTC1, TUBGCP5, UBE2D2, S100A10, LSM14A, PITPNA, CIAO2A, HACD2,
ADGRG6, TANK, PTMA, ABCC2, MRE11, KANSL3, FLNB, MYO1E, AP2S1, FTL, IPO7, SLC7A6, FARSB, PFN1, LIN52, PDE8A, KPNA2, BRD7, FAF1, PSMD8, SLC39A11, VDAC2, FNDC3B, EIF5B, TRIM14,
ABTB2, FKBP5, KIF21A, CEP57, CCDC57, MCM10, DIS3L, FGB, YARS1, THSD7A, PAICS, THRAP3, KDM1A, PTBP2, SCLT1, ZC3H3, GPCPD1, CENPP, DENND5B, MAN2A1, EBF1, MIS18BP1, HNRNPF, WASL, NUP205,
KDM3B, ACLY, MCM4, P4HA1, ANXA1, PDS5A, HNRNPU, AGR2, RPLP1, TMPO, SYNCRIP, AKAP1, BRCA1, NCAPG2, SLC12A2, RPS6, PRDX1, CCT5, TKT, AKR1C3, KYNU, ASH1L, ERC1, SLC45A4, SBF2,
CYP24A1, PDE7B, CHRNA5, POLR3A, POLA1, BORCS5, MPV17, XRCC2, DDX46, FILIP1, LARP4, ABR, LMNB2, TLK2, DHDDS, RAD51B, LDHA, SLC38A10, CDKAL1, PDE10A, PRC1, PPP3CA, UBC, CDC27, BMPR1A,
NGLY1, YWHAE, MSH2, ATAD5, CSGALNACT1, RAI1, SHLD2, CD99L2, RHPN2, FOXK2, SETD5, SLC3A2, PDIA4, SREK1, NCOA3, CNTNAP3, NEDD4L, ARID2, FANCA, PRKD1, RAB3GAP1, RICTOR, LRIF1, DUSP16, CAMKMT,
NCAPD2, STRN3, RPS7, MCM8, ENOSF1, FBXO17, TCF7L2, ATXN2, CLIP1, IMMP2L, NQO1, HJURP, ACTG1, SIK3, PSME3IP1, DHRS3, PRIM2, ASPM, CUL4A, FBXO42, NPM1, CACNA1D, MYCBP2, MPHOSPH9, LONP2,
RAD21, RPL23A, ZSCAN5A, RPL4, DNAJC1, PKP4, MUC5AC, SEC11A, RC3H1, KIF20B, ZC3HAV1, DCP1A, CNTN1, RPS5, YWHAB, UGDH, WWOX, PAN3, NMT1, PLEC, NETO2, DLG5, SUZ12, LARGE1, USP37,
RPS2, CTBP2, SLC1A5, SMC4, CATSPERB, SLTM, HEATR1, KRT81, UTY, VPS54, PDE4B, RBFOX3, SPTBN1, ZMYND8, TRA2B, ANP32B, CEP55, BIRC6, KRT8, TRIM28, WDR43, AP2A2, GNAQ, ATAD2, HIBADH

Gene set: A549 HESPERADIN 100NM 72H
